Gene set: CPC013 VCAP 6H-btb06091sc-10.0
Species: Homo sapiens
Database: Enrichr library LINCS L1000 Chem Pert
Set type: genes differentially expressed after treatment with a drug or compound
Resource: https://clue.io/

Up-regulated or higher (65):
- AAK1 (AP2 associated kinase 1)
- ABCA5 (ATP binding cassette subfamily A member 5)
- ABCA6 (ATP binding cassette subfamily A member 6)
- ADGRV1 (adhesion G protein-coupled receptor V1)
- ALDH3A2 (aldehyde dehydrogenase 3 family member A2)
- ALDOB (aldolase, fructose-bisphosphate B)
- AMT (aminomethyltransferase)
- AMZ2 (archaelysin family metallopeptidase 2)
- ANKRA2 (ankyrin repeat family A member 2)
- ANKRD10 (ankyrin repeat domain 10)
- APEH (acylaminoacyl-peptide hydrolase)
- APOE (apolipoprotein E)
- ARHGAP28 (Rho GTPase activating protein 28)
- ARRB2 (arrestin beta 2)
- ATP5MJ (ATP synthase membrane subunit j)
- ATRX (ATRX chromatin remodeler)
- BACE2 (beta-secretase 2)
- BSPRY (B-box and SPRY domain containing)
- C5 (complement C5)
- CA12 (carbonic anhydrase 12)
- CEACAM7 (CEA cell adhesion molecule 7)
- CENPC (centromere protein C)
- CEP170 (centrosomal protein 170)
- CLDN18 (claudin 18)
- CNTN1 (contactin 1)
- COL11A2 (collagen type XI alpha 2 chain)
- CTNNA1 (catenin alpha 1)
- CXCR1 (C-X-C motif chemokine receptor 1)
- CYLD (CYLD lysine 63 deubiquitinase)
- DICER1 (dicer 1, ribonuclease III)
- DMD (dystrophin)
- DNTTIP2 (deoxynucleotidyltransferase terminal interacting protein 2)
- DPY19L2P2 (DPY19L2 pseudogene 2)
- EML3 (EMAP like 3)
- GINS3 (GINS complex subunit 3)
- GTF2E2 (general transcription factor IIE subunit 2)
- HADHA (hydroxyacyl-CoA dehydrogenase trifunctional multienzyme complex subunit alpha)
- HSP90B1 (heat shock protein 90 beta family member 1)
- HSPH1 (heat shock protein family H (Hsp110) member 1)
- IGHM (immunoglobulin heavy constant mu)
- KLHL21 (kelch like family member 21)
- LOC644450
- MELK (maternal embryonic leucine zipper kinase)
- NAXD (NAD(P)HX dehydratase)
- NOSIP (nitric oxide synthase interacting protein)
- NOTCH1 (notch receptor 1)
- NREP (neuronal regeneration related protein)
- PTK2B (protein tyrosine kinase 2 beta)
- RAD50 (RAD50 double strand break repair protein)
- REG1CP (regenerating family member 1 gamma, pseudogene)
- RFPL2 (ret finger protein like 2)
- RFX1 (regulatory factor X1)
- RITA1 (RBPJ interacting and tubulin associated 1)
- RNMT (RNA guanine-7 methyltransferase)
- RPA1 (replication protein A1)
- SMC1A (structural maintenance of chromosomes 1A)
- SOX11 (SRY-box transcription factor 11)
- SYNGR3 (synaptogyrin 3)
- TAF1A (TATA-box binding protein associated factor, RNA polymerase I subunit A)
- TEX41 (testis expressed 41)
- TMEM258 (transmembrane protein 258)
- TPI1 (triosephosphate isomerase 1)
- UBE3B (ubiquitin protein ligase E3B)
- USP22 (ubiquitin specific peptidase 22)
- ZNF586 (zinc finger protein 586)

Down-regulated or lower (20):
ACO2, ADGRL4, AMN, ANK2, ATP8A1, CD24, CNOT8, GABBR2, GPR135, IMPDH1, L1CAM, MAPKAPK2, PLCB3, PMS2P5, PPFIBP2, PPIA, PPP1CA, PPP6R1, TLR5, ZNF500
